Organism: Homo sapiens
Source: Harmonizome dataset LINCS L1000 CMAP Chemical Perturbation Consensus Signatures
Set type: small molecule perturbation
Association: gene-small molecule associations by differential expression of gene following small molecule perturbation
Measurement: gene expression by L1000 assay

Increased expression (156):
PSRC1, WSB1, USP14, TCEAL1, MACROD1, FGF7, SIRT5, SAMSN1, WSCD2, TFAM, THAP12, ITGA8, NUP54, KRAS, PDSS2, MRPL48, LRRC40, CPPED1, FMO3, CSTA, CUL5, TAGLN, CXCL2, TMEM106B, TMEM260,
CDKN2AIP, BCKDHB, ERO1A, AKIP1, HBD, RFC4, FPR1, FPGS, FGGY, RYK, TRIAP1, FPGT, IL7, MTPAP, NSL1, RSRC1, LEPR, PCDHGA10, TRIM13, DPY19L4, MAD2L1, LYRM4, HNMT, GTPBP8, STX8,
C1D, RRAGB, GREM2, ITGA1, MTMR6, CAMKK2, GOLIM4, HBB, BANF1, HMGXB4, RARB, AASDHPPT, APIP, AIMP1, LPAR6, LSM6, IGSF6, COMMD8, MEGF9, ARB2A, PIBF1, RAB14, PYROXD1, DCUN1D1, MRPS27,
NIP7, FAM50B, OSGEPL1, GABRA1, BOLA1, ASB13, DNAAF2, DEPDC1, PKIG, PUS7L, PIGV, MNAT1, KCNJ3, LATS1, TIPRL, AHR, NUDT15, HMGN4, PPP1CB, GSTCD, KLF5, AGTR1, TMEM223, IRF9, COL4A3,
MRPL2, MMACHC, KRT5, AKAP4, FGF5, CCDC90B, KRT24, CCNB1, VEGFC, NAA15, TMEM80, RNLS, GPX2, TOP2A, NDUFB5, DHRS7B, CCNB2, MEA1, TIA1, MAIP1, H2AX, RHOBTB3, MASP2, SPIN1, G0S2,
IGFBP7, ACTG2, APEX2, DDX47, RNASEH2B, MED18, ARHGAP22, GPR18, MYL12B, MID1, PARL, WDR70, MAP3K20, DIMT1, COX7A1, PSG5, LCN2, DPM3, COX16, ADH1A, RPA3, SOCS5, CCL21, B9D1, CNN1,
BBX, MIS18A, CXCL8, EVI2A, ZNF148, FADD

Decreased expression (182):
IQGAP1, SEC31A, WNK1, AFF1, BAG3, PRDX6, ABHD4, GJC1, NCK2, TRIP12, EPRS1, SH3GL3, AOC2, EFNA1, HSPA6, ARHGAP32, SMARCC1, ENDOU, BTNL2, IK, TTC21B, ATF7IP2, DDX27, KLHL18, HSP90B1,
ORC1, MIEF1, MCM3AP, PAIP2B, ADGRG1, EEIG1, GNRH1, PI4K2A, AGPAT4, ATF4, KCNJ4, DYNC1H1, UBAP2, COPG1, FARP2, HYOU1, AACS, SH3BP5, RACK1, FOXJ3, MRTFA, MBOAT7, TPH1, CDK2, GAL3ST1,
PDXDC1, RLBP1, UPF2, GORASP2, KIAA0513, HMOX1, P4HB, OPRK1, HLA-G, ZFAND5, TFG, PITPNA, GREB1, PSMD1, LRRC59, SCTR, PLP1, IL13RA1, HSPA4, SLC26A6, LORICRIN, GCC1, RAPGEF2, CRYBB2P1, ISG20,
SEMA4A, NPIPA1, RUFY2, EIF5B, GRB10, CLTB, KRT76, TCP1, AHSA1, ACAA1, KIF13B, HLA-C, RNF10, HTR4, HSPH1, SLC1A4, XBP1, NT5DC3, LDLR, SMPD3, IL9, KRT2, USP6NL, SRP14, CYP46A1,
DAP3, VCP, HDLBP, ARHGAP17, GPC4, MEF2A, CLN3, GYG2, HDAC3, MLNR, ANXA5, TMEM164, SND1, CRYBG1, CS, MKNK2, KCNAB2, AP3B1, HECA, HSD17B4, DNAJA1, PMEL, MAST3, DNAJB1, SEC61A2,
L1CAM, LSR, NELL2, IMPDH1, IARS1, HIVEP1, MAFG, DDIT4, RBBP6, PDCD4, SLC4A3, CABP5, SLC3A2, IL2RG, DNAJC2, ALOX12B, KLHL25, PKD1P1, CD5, SPAG9, FAM168B, OGA, HNRNPAB, SCARB1, MCHR1,
ACVR1B, HLA-F, DIAPH1, GRK1, TMEFF1, ZNF215, PMEPA1, YY1AP1, TPR, ZNF473, ZRSR2, COL17A1, RGS20, IGF2R, OAZ1, HERPUD1, NEDD9, TESK2, RFC1, GLA, PRRC2C, MIA, TNNI3, HPSE, HSP90AB1,
HLA-B, ULBP2, UBR4, PDIA6, SNRK, ACOT7, PROSER1

Gene list: BRD-K01668149
